Organism: Homo sapiens
Source: Harmonizome dataset LINCS L1000 CMAP Chemical Perturbation Consensus Signatures
Set type: small molecule perturbation
Association: gene-small molecule associations by differential expression of gene following small molecule perturbation
Measurement: gene expression by L1000 assay

Increased expression (209):
EAF2, CRELD2, GOLPH3L, EIF1, DNAJC3, PNP, COX5B, LMO2, POP5, ERP44, CLINT1, PADI2, SH3YL1, MFSD1, JMJD6, USP2, PIGA, UBR7, TRIM23, CHPT1, MRPL36, SNX24, IDI1, UNC13B, CEP70,
VAMP8, PTGER4, TSPYL4, CLEC4A, ZBED4, COX6A1, TOX, BRCA2, FAM163A, ATP6V1D, COX4I1, MOAP1, GPD1L, TMCO1, SH2B3, TMED5, C1orf54, WDCP, ERO1B, TOB1, USPL1, BAG3, CYBB, SYNJ1, SIGLEC1,
UQCRQ, ASTN1, PLIN4, GDAP2, STAC, SLC46A3, CHEK2, KNTC1, RNPS1, MTRF1, CMTM6, NUCB2, AP1G1, UTP3, MSH6, CD72, NDUFB11, NDUFA1, BRINP2, TIPARP, RNASE3, TSPAN3, KHDRBS3, WDR48, MGST3,
MON1B, BUD31, PTTG1IP, ZNF222, AIF1, MTUS2, MS4A6A, SATB1, LGMN, GALNS, TMEM41B, PARM1, ARK2N, R3HCC1L, IFT27, LIPT1, PSME3IP1, PDIA6, DDAH1, POLQ, RAP2A, EMC3, PCYOX1L, MAP3K8, TLR7,
ZCCHC2, BTK, HERPUD1, HSD3B2, SNX3, BRPF1, MTHFD2, CD86, ATG16L1, CHGA, ATP5MJ, RAB5A, ITSN2, CSF1R, PLK4, SIGLEC7, NDUFB1, FBXL4, SLBP, WARS1, EMC7, STK17A, LAT2, SSR4, TTC13,
MT1G, C9orf78, GABARAPL2, MS4A3, DCLRE1B, MPC1, BAG5, NPC2, LILRA2, TTC1, CENPU, CARD9, C1QB, MPPE1, CRISP3, SPAG9, ZMYM5, PRKX, BCL10, VPS8, HIF1A, SAP30L, PCDH17, SARAF, CASQ1,
ZC3H14, TRIM36, SLC35B1, CREM, TMEM97, RNASE6, TBCC, GDAP1, HAND2-AS1, OVGP1, UBAP1, PEBP1, GNA11, TMEM59, GATD3, EMP2, ZKSCAN5, VPS13A, MNDA, CLCN3, CANT1, ATF5, SHOC2, MFAP3, CFDP1,
CMC2, DIABLO, ALDH6A1, ADGRB3, SPIB, ZNF695, CTNNA2, OTUD3, CD320, TENT5C, NR4A1, SCAF4, JAM2, METTL2B, LST1, NAGA, RSRP1, TMEM243, APC, ZCCHC4, ADD3, PSAT1, LTA4H, PPEF1, KLRB1,
SNRNP25, C1orf50, CBLL1, PIGG, MAP1LC3B, MKLN1, TOR1B, SYK, VCL

Decreased expression (268):
RPS14, RPS3A, COL11A2, GALE, TRIM17, EML3, REC8, PERP, ELAC2, IGFBP3, RGS14, PDE1B, LBR, SLC4A2, CYP2D7, COL18A1, MCRS1, RPS13, KCND3, HSPG2, B4GALT2, BMP1, MRPL12, COL1A2, LGI2,
COL1A1, LINC01260, ERBB3, PAXIP1, EDAR, DTX2, RBFOX2, F2, ARHGEF17, MCM3, MEGF6, UBE3C, EGFL7, RASL12, BAAT, SCRN1, LAMA4, TMEM74B, MID2, CBLC, BGN, PTGIR, AKR1C1, ZNF76, AOPEP,
NXPH3, CHRD, ANKRD6, BTF3, DAGLA, FAM168B, SMAD6, FMOD, PTMS, EVA1B, FAT1, RUSC2, LRFN4, CHPF2, DNAJC22, ROM1, PLCB2, NR1I3, SMARCB1, CTDNEP1, PXN, B4GALNT1, PSMB5, LRP1, MGAT3,
MAP3K6, PBX2P1, PLEKHG3, CHD4, AKR1C2, KCTD17, RING1, ORAI2, GADD45A, CPSF7, E4F1, RELN, RRP1, DAPK2, H6PD, SINHCAF, RNH1, RUVBL1, MED12, ZBTB22, DNAAF11, TMPRSS6, TLK1, BOLA1, PRRX2,
EPS8L2, PSMB2, SLC22A7, PDLIM7, THOC6, PROC, PLXNB1, AAAS, F12, PARP3, DIXDC1, TMEM223, ACAN, RPS15, NR3C1, ATP2B2, SMG9, FSTL3, FXYD5, CCL16, ELN, THY1, C8A, SMTN, WHRN,
JAG2, ZNF415, ZBTB7B, MYRF, UNC5B, TACR2, SULF1, KRI1, AKR1C3, KEAP1, MUS81, LAMA5, CFHR5, RORC, ELOVL6, ST3GAL2, TNS2, MPZL2, LIMD2, YAP1, EHMT2, GGTLC2, TLN1, TSPAN9, GJA8,
TMEM121, NCR3, ZNF783, PRKCSH, PGGHG, OR2F1, JHY, GANAB, ZNF280D, MEPE, CHAD, POLR1E, RARG, GRM4, KCNA10, NIT1, GPR12, FGFR3, KCNC4, JPT2, TOMM40, HDAC9, BMP4, PES1, SLC26A10P,
ALDH3A1, COL16A1, ARHGEF1, HMGA1, FHIP2B, FAAP24, PDE11A, IGSF3, AZF1, LOX, CAVIN1, SLC6A7, SEMA6B, FLNC, E2F4, TNK1, COXFA4L2, LCAT, DENND6B, GPR161, VSNL1, F11, SERPINA10, CYP4F3, ZNF467,
NRIP2, TP73, CSPG4, PPIEL, THAP4, COL9A3, CYBC1, DOCK6, OTUB1, LMNB2, UBTF, DNAJC17, FAM153A, PAFAH1B1, RIPOR1, CA9, NTF3, TFAP4, IL5RA, OR10H1, PRR11, PMS2P4, FAAP100, HMGCS2, DLK2,
KIF25, ANKEF1, ANP32B, PTGES2, LRRC61, GPR132, ATP8B2, MYO10, F5, MAP2K4, ITGA5, APBB1, CIC, CNMD, UBE2G1, CLMN, PXDC1, MNX1, SZT2, PHB2, DGKA, OXCT2, VTN, HTR7P1, ACADVL,
APOA4, PTK7, FGF3, PA2G4, GAL3ST1, CYP4F12, S100A2, CAMSAP2, S100A3, PTGER1, FGB, ACR, KREMEN2, ZNF500, C5AR2, SMO, WDR74, ALKBH4

Gene list: BRD-K31297909
